# CSNK1A1L knockdown 96h HEPG2

Organism: Homo sapiens
Source: Enrichr library L1000 Kinase and GPCR Perturbations
Set type: genes differentially expressed after knockdown, knockout, mutation or overexpression of the named gene
Resource: https://clue.io/

Up-regulated or higher (300):
A4GNT, ABCA4, ABCF2, ACBD4, ACRV1, ACSM1, ACSM5, ADAM5, ADAMTS8, ADISSP, AGTR2, AKAP3, AKIRIN2-AS1, AKR1C1, ALDH7A1, ALX3, AMOT, ANP32CP, APOC4, ARHGAP26, ARHGEF15, ARR3, ASMTL-AS1, ATP1B2, BAZ1B,
BECN1, BRF1, BTF3, BTN2A3P, C19orf73, C1orf115, C3orf36, CA5A, CAAP1, CABP1, CACNA1G, CAPN11, CCDC30, CCDC40, CCNP, CDH9, CEACAM4, CHD2, CHGB, CHRNA6, CHRNB3, CHRND, CIB2, CMKLR2, CNOT4,
CNTNAP1, COX7C, CPEB1, CPLANE2, CPN2, CRAT, CRHR1, CSDC2, CTC1, CYP11B2, CYP2A7P1, CYP2D6, CYP4A11, CYP7A1, DBT, DDB1, DDB2, DFFB, DHX16, DISC1, DLGAP1, DLGAP2, DMD, DOC2A, DRICH1,
E2F4, EDA, EED, EEF1A1, EHMT2, EIF5A, EMCN, EMILIN2, EPB41L4A, EPB41L4A-DT, EPHA3, ERICH1, EYA3, FAM182B, FBXO4, FBXW11, FDXR, FKBPL, FOCAD, FTO, FUT7, GABRG2, GAL3ST4, GALR3, GCNT4,
GFER, GNA14, GNAI1, GOT1, GPR12, GRIN1, GRM5, GUCY2D, H4C1, H4C7, HCCS, HECTD4, HESX1, HHIPL2, HIGD1B, HIGD2A, HOXD9, HRH2, HUWE1, IFNA4, IFT122, IL3, INTS12, KCNA10, KCNA4,
KCNE2, KCNJ5, KCNK15, KCNQ4, KEL, KIAA0509, KIF17, KLK5, KXD1, LAMC3, LDAH, LFNG, LIAS, LMTK2, LOC100507619, LOC284244, LOC57399, LOC646934, LRP2BP, LTF, LYL1, MAGIX, MAPK8, MASP2, MAU2,
MC2R, MCAT, MED16, MGAT3, MMP15, MRPL41, MSRB1, MST1L, MTMR10, MTNR1A, MVK, MYBPH, MYCNOS, NAT8B, NCAPH2, NCR2, NOTCH3, NPC1, NPRL3, NPY5R, NRDC, NUP214, OGFOD2, OR1A2, OR6A2,
OR7A5, OR7C1, OSBP, OVOL2, OXCT2, P2RX2, PAX3, PCBP3, PCDH11X, PCDHGA3, PCDHGB5, PDGFB, PGM5, PHEX, PHF20L1, PLA2G2E, PLIN2, POM121L9P, POMC, POU3F2, PREX2, PRIM2, PRKCE, PSMD12, RAB27A,
RAB30, RAD52, RBFA, RBMY2FP, RFX2, RIMS2, RIMS3, RPL13, RPL13A, RPL18, RPL19, RPL23A, RPL27A, RPL30, RPL32, RPL37, RPL38, RPL41, RPL7, RPL7A, RPL9, RPS10, RPS14, RPS15, RPS18,
RPS24, RPS27, RPS2P45, RPS3A, RPS4X, RREB1, RRH, RTF1, RUVBL1, SARDH, SARS2, SCARB1, SERPINA10, SEZ6L, SIGLEC6, SIRT5, SIX2, SLC1A3, SLC4A5, SLC6A2, SNRNP70, SOX18, SPIN2A, SPINT3, SSTR4,
ST8SIA5, SUPT4H1, SUV39H2, SYT12, SYT17, TADA2A, TASL, TBC1D30, TBCC, TBL3, TEX41, TFR2, TIAM2, TIMM8A, TMEM161A, TMEM177, TNNI3K, TOP3A, TP53, TP53I11, TPT1, TREH, TRIP11, TRMT11, TRMT61A,
TRMT9B, TRPM3, TSHZ2, TTC21B, TTC9, TUB, UBE2G2, UCP3, ULK4, UNG, URB1, USH2A, VAV3, VPS53, ZBTB33, ZBTB35, ZFPL1, ZNF205-AS1, ZNF446, ZNF536, ZNF551, ZNF571, ZNF606, ZNF695, ZSCAN5A

Down-regulated or lower (300):
IGLL1, TUBBP5, ZMAT4, FGF3, S100A2, COLGALT1, FBXO3, RRM1, BUB1, RBM5, ZNF639, BTK, HOXB3, SH3BGRL3, SUCO, HRAS, GRIN2A, SMPD3, LGALS3BP, GZMM, SLC6A4, IGHG1, PRDM2, KLHL20, WDR6,
UBE2G1, P4HA1, CEMIP2, MFAP2, SATB2, SDHB, FKBP9, MAPK13, DYNC2H1, CDH8, TCL1B, DGKA, RPS6KC1, FBXL8, FBXO41, CELSR2, GAGE1, ZNF235, CLIC3, HERC4, ZNF430, ZNF562, SMARCC1, PHLDA2, EMILIN1,
NOCT, SEMA3B, IKBKB, GALNT10, MPRIP, STARD7, PRSS1, RBM48, IDS, OSBPL8, DNAJB12, TAF5, ELOVL4, ICAM1, CCDC134, GLT8D2, BMI1, REPS2, LAMB2, MTHFR, PGRMC1, WDR4, HOXA2, PIGC, CCNL2,
YIPF4, LOC730101, ADRB2, PKP2, SLC22A1, ATG2B, HTR6, NIN, ZBTB25, FYN, SOX30, CDK4, B4GALT4, MGAM, TUBA1A, IGHA1, NUP107, PPP4R2, BBS10, FETUB, IL1RAP, PLD1, CA5B, ELP4, SPDL1,
CCSER2, MMP11, OMD, SH2D1A, BOK, CCNL1, MGAT4C, CAT, SPOCK2, KIFAP3, TMEM50A, FOXL1, SYDE1, ACADL, ANKRD40CL, B4GALNT1, KCTD20, GP5, CDK5, MAGEA8, PDIA4, ANXA2P3, S1PR1, SACM1L, CHRNE,
UGT2B28, RINT1, EDEM1, GFPT2, PEAK1, DNM3, TRMT2B, GABRR1, CAPN7, CBL, MLL4, IQCB1, VSX1, CNGB3, TM7SF3, SFI1, SLIT2, ENOSF1, CMA1, PCSK5, FOLH1, ZNF276, SYT13, PBRM1, FRMD4B,
EOLA2, IGHV5-78, IVL, ASPH, TECR, GAB1, EPB41L1, ABHD6, PROSER1, MEAK7, BHLHE41, SH3TC2, LINC01565, NOL8, WDR44, MLANA, PAX5, PSMD1, TLE1, GPATCH2L, CXCR6, RAB22A, GIPC2, CDC25A, PDK1,
FAT4, ALLC, MBD5, C5orf22, BORCS8, TMEM39A, LAMP2, RPS6, ENTPD2, SKIC3, PLEC, WNT1, VCP, FASLG, POFUT2, PYGO1, SETD3, UBASH3A, GLP1R, RLF, APPL2, AP4S1, SLC8B1, KIF5B, NSD3,
SECISBP2L, ASAP3, PSMB5, RPN1, MAP3K6, CCRL2, OAS1, UBR4, ADARB2, DZANK1, DDR1, ZMYND8, MMS19, PKNOX1, BCAP29, TRPV4, FOXO3, RASA3, NAA80, CTNNA3, DOCK9, SEL1L, NUCLEOLIN, ATP8B2, PCDHB13,
ST3GAL2, LSAMP, IGF2-AS, IL4, OSTM1, SNRPA1, GMEB1, UBE3C, KRT23, NAA50, ZMYND11, RAG2, CPNE6, PUM2, REEP5, DNAJC1, TEX10, JADE2, LRP1, ZHX3, CDX4, CSK, TRMO, RNF38, NME3,
IGF1R, GDF15, EEF1AKMT2, IFT22, CALD1, TUBAL3, JAG1, FBXO9, USP6NL, MAP6D1, SOX3, NFX1, CASR, ADCY3, FERMT1, PRDM16, DNM1, SBSPON, FAP, MAP1LC3C, NUDT7, EBAG9, STK11, MVP, KBTBD4,
GRIK5, VCL, TMEM238L, MPZL1, GRM1, NRF1, SNTB2, LINC00312, KLF11, PZP, TBL2, GOLGA8B, PTPRM, ITGAE, CRH, SNED1, ZC3H15, ANXA13, SNX4, ESF1, TAPBP, ARHGEF9, ATP13A3, KAT6A, OPRL1
